# HSD17B10

Organism: Homo sapiens
Source: CM4AI KOLF21J CRISPRi Gene Perturbation Atlas, Harmonizome

Up-regulated genes (259):
ABCB8, ACAN, ACOT1, ACOT12, ACRV1, ADGRD1, ADRA2A, AGBL1, AKR7A3, ANGPTL3, ANKHD1, ANKRD33, ANXA1, APOD, ARL6IP6, ARMC12, ARR3, ASB15, B3GNT9, BFSP2, BSX, BTNL9, C19orf38, C6orf118, CABP4,
CADPS2, CARD9, CBY2, CCDC107, CCER1, CCN3, CDHR4, CDIP1, CDK16, CEACAM20, CEPT1, CFAP141, CFAP299, CFAP45, CHRFAM7A, CHST11, CHST5, CIMAP2, CLTA, CNTLN, COL16A1, COPZ2, COX6A2, COXFA4L2, CPLANE2,
CREG2, CST3, CX3CR1, CXorf65, CYB561D2, CYP2E1, CYP2F1, DENND2D, DISP1, DLK2, DLL4, DNAAF3, DPRX, DUOXA1, DYNC2I1, EDDM13, EIF2AK2, ELAPOR1, ELOVL3, EMC9, ERICH6, ESPNL, ESYT2, EXOC3L1, EZHIP,
FBXO4, FDXACB1, FGD2, FGF16, FGL2, FUT6, GBA3, GDPD5, GFRAL, GJC2, GLOD5, GLRA3, GNGT2, GPC6, GPR162, GPR78, GPRC5A, GRM6, GSDMA, GYPB, HAPLN4, HAS1, HRG, HSD11B1, IGBP1,
ITGAD, ITGBL1, ITIH6, KCNF1, KCNT1, KIAA0825, KLHL10, KLRK1, KY, LCN15, LDB2, LHFPL7, LHX2, LRFN1, LRRC25, LVRN, MAML2, MAP2K5, MAP3K6, MARCOL, MARK2, MDN1, MGAM2, MGAT5B, MIF,
MORC2, MROH2A, MSLN, MYBBP1A, MYCT1, MYF6, MYH7B, NGB, NME5, NOTO, NPR3, NT5DC4, NUAK2, OR13J1, OR1F1, OR56A3, OTOF, OTUD6A, OXGR1, P2RY10, PAWR, PAX3, PCDHAC1, PCDHB9, PCDHGA7,
PDE6C, PENK, PEX5L, PIWIL1, PKHD1, PLA2G7, PLET1, PLN, PNMA8C, PNMT, POTEJ, PPL, PPP1R3G, PPP1R9A, PRB1, PRB3, PRICKLE4, PRKG1, PROC, PROP1, PRSS21, PRSS51, PRSS57, PSAT1, PSCA,
PTGDR, PTPN7, PYCR1, RBM20, RBM24, RBM46, RHOXF2B, RIBC1, RNF39, RPL14, RPL22, RPL23, RPL37A, RPL41, RPLP1, RPLP2, RPS17, RPS19, RPS21, RPS29, RPS8, RPSA, SAMD5, SCARA5, SCN10A,
SEPTIN12, SHISA8, SHMT1, SKOR2, SLC10A6, SLC16A14, SLC17A3, SLC22A11, SLC7A4, SMTNL2, SND1, SP6, SPATA25, SPINK13, SPMIP11, SRGAP2, SSMEM1, STKLD1, STRC, SUMO2, SUPT20HL1, TAS2R19, TBC1D9B, TCIRG1, TCTN2,
THSD1, TICAM1, TINCR, TLX2, TMEM121, TMEM132A, TMEM217, TMPRSS13, TNC, TOMM20L, TSPAN19, TSSK6, TUBB8, UBA7, UBE2E2, UGP2, UPK3A, USP9X, VCAM1, VGLL3, VWDE, WFDC9, WNT4, WSCD1, ZC3H6,
ZKSCAN5, ZNF121, ZNF215, ZNF407, ZNF503, ZNF534, ZNF554, ZNF784, ZPBP
